# CPC006 SKM1 6H-vorinostat-11.1

Organism: Homo sapiens
Source: Enrichr library LINCS L1000 Chem Pert
Set type: genes differentially expressed after treatment with a drug or compound
Resource: https://clue.io/

Up-regulated or higher (146):
- BACE2 (beta-secretase 2)
- ITSN2 (intersectin 2)
- NSG2 (neuronal vesicle trafficking associated 2)
- HSPA4 (heat shock protein family A (Hsp70) member 4)
- ZRSR2 (zinc finger CCCH-type, RNA binding motif and serine/arginine rich 2)
- ANKRA2 (ankyrin repeat family A member 2)
- ASAP3 (ArfGAP with SH3 domain, ankyrin repeat and PH domain 3)
- PPP2R5D (protein phosphatase 2 regulatory subunit B'delta)
- BAP1 (BRCA1 associated deubiquitinase 1)
- CASQ2 (calsequestrin 2)
- CHCHD7 (coiled-coil-helix-coiled-coil-helix domain containing 7)
- DST (dystonin)
- DNTTIP2 (deoxynucleotidyltransferase terminal interacting protein 2)
- RAB3GAP2 (RAB3 GTPase activating non-catalytic protein subunit 2)
- GTF2H3 (general transcription factor IIH subunit 3)
- GPD2 (glycerol-3-phosphate dehydrogenase 2)
- CS (citrate synthase)
- BECN1 (beclin 1)
- PACSIN3 (protein kinase C and casein kinase substrate in neurons 3)
- DKFZP434A062 (uncharacterized LOC26102)
- GNAS (GNAS complex locus)
- DECR2 (2,4-dienoyl-CoA reductase 2)
- AURKB (aurora kinase B)
- ARL4C (ARF like GTPase 4C)
- ZNF586 (zinc finger protein 586)
- ZNF93 (zinc finger protein 93)
- STX1A (syntaxin 1A)
- ALDOB (aldolase, fructose-bisphosphate B)
- GADD45A (growth arrest and DNA damage inducible alpha)
- ANKRD49 (ankyrin repeat domain 49)
- RETREG2 (reticulophagy regulator family member 2)
- ACTL7A (actin like 7A)
- MAPKBP1 (mitogen-activated protein kinase binding protein 1)
- ACAT2 (acetyl-CoA acetyltransferase 2)
- CTNNA1 (catenin alpha 1)
- H2AX (H2A.X variant histone)
- SLC17A7 (solute carrier family 17 member 7)
- DKC1 (dyskerin pseudouridine synthase 1)
- ADGRD2 (adhesion G protein-coupled receptor D2)
- DDX42 (DEAD-box helicase 42)
- FRS2 (fibroblast growth factor receptor substrate 2)
- LINC03124 (long independently transcribed non-coding RNA 3124)
- BMP7 (bone morphogenetic protein 7)
- CYP4F2 (cytochrome P450 family 4 subfamily F member 2)
- CSGALNACT2 (chondroitin sulfate N-acetylgalactosaminyltransferase 2)
- ERV3-2 (endogenous retrovirus group 3 member 2)
- FYN (FYN proto-oncogene, Src family tyrosine kinase)
- CEP97 (centrosomal protein 97)
- ARHGAP33 (Rho GTPase activating protein 33)
- ASS1 (argininosuccinate synthase 1)
- CACNA1D (calcium voltage-gated channel subunit alpha1 D)
- COL18A1 (collagen type XVIII alpha 1 chain)
- ALDH3B1 (aldehyde dehydrogenase 3 family member B1)
- TAF7L (TATA-box binding protein associated factor 7 like)
- HSPH1 (heat shock protein family H (Hsp110) member 1)
- HFE (homeostatic iron regulator)
- PLSCR3 (phospholipid scramblase 3)
- GPER1 (G protein-coupled estrogen receptor 1)
- PLEKHM1 (pleckstrin homology and RUN domain containing M1)
- GALR2 (galanin receptor 2)
- DLGAP2 (DLG associated protein 2)
- UBL4A (ubiquitin like 4A)
- AURKA (aurora kinase A)
- DTX2 (deltex E3 ubiquitin ligase 2)
- AVEN (apoptosis and caspase activation inhibitor)
- CCND2 (cyclin D2)
- AAK1 (AP2 associated kinase 1)
- EN1 (engrailed homeobox 1)
- DNAH3 (dynein axonemal heavy chain 3)
- MAP3K4 (mitogen-activated protein kinase kinase kinase 4)
- AKR1C3 (aldo-keto reductase family 1 member C3)
- COPS7B (COP9 signalosome subunit 7B)
- CREG1 (cellular repressor of E1A stimulated genes 1)
- CCNA1 (cyclin A1)
- APLNR (apelin receptor)
- CORO1A (coronin 1A)
- EDNRA (endothelin receptor type A)
- KIR3DL1 (killer cell immunoglobulin like receptor, three Ig domains and long cytoplasmic tail 1)
- FAM53C (family with sequence similarity 53 member C)
- ELK1 (ETS transcription factor ELK1)
- TLCD3A (TLC domain containing 3A)
- CCT6A (chaperonin containing TCP1 subunit 6A)
- CEP57 (centrosomal protein 57)
- DHX8 (DEAH-box helicase 8)
- ITGB5 (integrin subunit beta 5)
- SDHAF3 (succinate dehydrogenase complex assembly factor 3)
- BIRC2 (baculoviral IAP repeat containing 2)
- AKAP13 (A-kinase anchoring protein 13)
- CA5BP1 (carbonic anhydrase 5B pseudogene 1)
- KIAA0753 (KIAA0753)
- DLEC1 (DLEC1 cilia and flagella associated protein)
- GYPB (glycophorin B (MNS blood group))
- B9D2 (B9 domain containing 2)
- NOTCH1 (notch receptor 1)
- C1QB (complement C1q B chain)
- NRG1 (neuregulin 1)
- DUSP22 (dual specificity phosphatase 22)
- FOSL2 (FOS like 2, AP-1 transcription factor subunit)
- DICER1 (dicer 1, ribonuclease III)
- PCK2 (phosphoenolpyruvate carboxykinase 2, mitochondrial)
- ALDH7A1 (aldehyde dehydrogenase 7 family member A1)
- CMA1 (chymase 1)
- BBIP1 (BBSome interacting protein 1)
- CNOT3 (CCR4-NOT transcription complex subunit 3)
- COPS8 (COP9 signalosome subunit 8)
- FXR1 (FMR1 autosomal homolog 1)
- HMOX2 (heme oxygenase 2)
- ZNF132 (zinc finger protein 132)
- PDE4A (phosphodiesterase 4A)
- APOF (apolipoprotein F)
- ESRRA (estrogen related receptor alpha)
- ARFGAP1 (ARF GTPase activating protein 1)
- ACADL (acyl-CoA dehydrogenase long chain)
- STK10 (serine/threonine kinase 10)
- CAMK2B (calcium/calmodulin dependent protein kinase II beta)
- TRAK2 (trafficking kinesin protein 2)
- ATAD2 (ATPase family AAA domain containing 2)
- DCUN1D4 (defective in cullin neddylation 1 domain containing 4)
- AGO2 (argonaute RISC catalytic component 2)
- ARSD (arylsulfatase D)
- IMPDH1 (inosine monophosphate dehydrogenase 1)
- ZNHIT1 (zinc finger HIT-type containing 1)
- FOXC2 (forkhead box C2)
- ALAD (aminolevulinate dehydratase)
- ACP5 (acid phosphatase 5, tartrate resistant)
- CAPN9 (calpain 9)
- ETV2 (ETS variant transcription factor 2)
- HS2ST1 (heparan sulfate 2-O-sulfotransferase 1)
- ASL (argininosuccinate lyase)
- ARHGAP28 (Rho GTPase activating protein 28)
- ASIP (agouti signaling protein)
- APOE (apolipoprotein E)
- F7 (coagulation factor VII)
- ANAPC5 (anaphase promoting complex subunit 5)
- RAB31 (RAB31, member RAS oncogene family)
- DHRS3 (dehydrogenase/reductase 3)
- TCP10L3 (t-complex 10 like 3 (pseudogene))
- ANXA11 (annexin A11)
- DPT (dermatopontin)
- DNASE2 (deoxyribonuclease 2, lysosomal)
- MEAK7 (MTOR associated protein MEAK7)
- ADAM20 (ADAM metallopeptidase domain 20)
- C10orf95 (chromosome 10 open reading frame 95)
- FZD1 (frizzled class receptor 1)
- MATCAP2 (microtubule associated tyrosine carboxypeptidase 2)
- CA12 (carbonic anhydrase 12)

Down-regulated or lower (112):
- ACTR2 (actin related protein 2)
- ACVR1 (activin A receptor type 1)
- ACYP2 (acylphosphatase 2)
- ADGRE5 (adhesion G protein-coupled receptor E5)
- ADRA2A (adrenoceptor alpha 2A)
- ADRA2B (adrenoceptor alpha 2B)
- ADRB3 (adrenoceptor beta 3)
- AGER (advanced glycosylation end-product specific receptor)
- ALX3 (ALX homeobox 3)
- AOAH (acyloxyacyl hydrolase)
- ARHGAP25 (Rho GTPase activating protein 25)
- ASB9 (ankyrin repeat and SOCS box containing 9)
- ASCL1 (achaete-scute family bHLH transcription factor 1)
- ASGR1 (asialoglycoprotein receptor 1)
- B3GNT3 (UDP-GlcNAc:betaGal beta-1,3-N-acetylglucosaminyltransferase 3)
- BAG3 (BAG cochaperone 3)
- BCL2 (BCL2 apoptosis regulator)
- BEX4 (brain expressed X-linked 4)
- BMP4 (bone morphogenetic protein 4)
- BOP1 (BOP1 ribosomal biogenesis factor)
- BTF3 (basic transcription factor 3)
- C1orf56 (chromosome 1 open reading frame 56)
- CASP3 (caspase 3)
- CASP6 (caspase 6)
- CBS (cystathionine beta-synthase)
- CCNF (cyclin F)
- CDC42EP2 (CDC42 effector protein 2)
- CDK5RAP3 (CDK5 regulatory subunit associated protein 3)
- CEP76 (centrosomal protein 76)
- CFAP410 (cilia and flagella associated protein 410)
- CFLAR (CASP8 and FADD like apoptosis regulator)
- CHPT1 (choline phosphotransferase 1)
- CLCNKB (chloride voltage-gated channel Kb)
- CLN3 (CLN3 lysosomal/endosomal transmembrane protein, battenin)
- CMKLR1 (chemerin chemokine-like receptor 1)
- CNOT6 (CCR4-NOT transcription complex subunit 6)
- CRIPT (CXXC repeat containing interactor of PDZ3 domain)
- CROCC (ciliary rootlet coiled-coil, rootletin)
- CYP1A1 (cytochrome P450 family 1 subfamily A member 1)
- CYTH1 (cytohesin 1)
- DAXX (death domain associated protein)
- DMAC2L (distal membrane arm assembly component 2 like)
- DPF2 (double PHD fingers 2)
- EAF2 (ELL associated factor 2)
- EFCAB14 (EF-hand calcium binding domain 14)
- EFEMP2 (EGF-like fibulin extracellular matrix protein 2)
- EIF4A1 (eukaryotic translation initiation factor 4A1)
- EPB41L2 (erythrocyte membrane protein band 4.1 like 2)
- EXTL3 (exostosin like glycosyltransferase 3)
- EYA2 (EYA transcriptional coactivator and phosphatase 2)
- FAM13A (family with sequence similarity 13 member A)
- FAM149B1 (family with sequence similarity 149 member B1)
- FAM50A (family with sequence similarity 50 member A)
- FERRY3 (FERRY endosomal RAB5 effector complex subunit 3)
- FGA (fibrinogen alpha chain)
- FHL2 (four and a half LIM domains 2)
- FPGS (folylpolyglutamate synthase)
- GABRA2 (gamma-aminobutyric acid type A receptor subunit alpha2)
- GABRA4 (gamma-aminobutyric acid type A receptor subunit alpha4)
- GABRR2 (gamma-aminobutyric acid type A receptor subunit rho2)
- GAL (galanin and GMAP prepropeptide)
- GATA3 (GATA binding protein 3)
- GBX1 (gastrulation brain homeobox 1)
- GM2A (ganglioside GM2 activator)
- GNG5 (G protein subunit gamma 5)
- GPATCH1 (G-patch domain containing 1)
- GPR137 (G protein-coupled receptor 137)
- GZMB (granzyme B)
- HHEX (hematopoietically expressed homeobox)
- HNRNPA3P1 (heterogeneous nuclear ribonucleoprotein A3 pseudogene 1)
- HRC (histidine rich calcium binding protein)
- HSD17B11 (hydroxysteroid 17-beta dehydrogenase 11)
- IMPG2 (interphotoreceptor matrix proteoglycan 2)
- INAVA (innate immunity activator)
- INHBA (inhibin subunit beta A)
- KCNQ1 (potassium voltage-gated channel subfamily Q member 1)
- KDM4B (lysine demethylase 4B)
- KHNYN (KH and NYN domain containing)
- MAGI1 (membrane associated guanylate kinase, WW and PDZ domain containing 1)
- MAPKAPK2 (MAPK activated protein kinase 2)
- MNAT1 (MNAT1 component of CDK activating kinase)
- MVB12B (multivesicular body subunit 12B)
- NIPSNAP1 (nipsnap homolog 1)
- NPAS2 (neuronal PAS domain protein 2)
- NQO2 (N-ribosyldihydronicotinamide:quinone dehydrogenase 2)
- OXA1L (OXA1L mitochondrial inner membrane insertase)
- PIK3C3 (phosphatidylinositol 3-kinase catalytic subunit type 3)
- PNLIPRP1 (pancreatic lipase related protein 1)
- PPP1R13L (protein phosphatase 1 regulatory subunit 13 like)
- PRR16 (proline rich 16)
- PTCH1 (patched 1)
- PUM2 (pumilio RNA binding family member 2)
- RBM6 (RNA binding motif protein 6)
- RFX5 (regulatory factor X5)
- RRP1B (ribosomal RNA processing 1B)
- SMNDC1 (survival motor neuron domain containing 1)
- SYNRG (synergin gamma)
- SYT1 (synaptotagmin 1)
- SYT11 (synaptotagmin 11)
- TAF6 (TATA-box binding protein associated factor 6)
- TATDN2 (TatD DNase domain containing 2)
- TCERG1 (transcription elongation regulator 1)
- TGFB1 (transforming growth factor beta 1)
- TGM1 (transglutaminase 1)
- TIAM1 (TIAM Rac1 associated GEF 1)
- TNPO2 (transportin 2)
- TSPAN3 (tetraspanin 3)
- ZFTA (zinc finger translocation associated)
- ZMIZ1 (zinc finger MIZ-type containing 1)
- ZNF33B (zinc finger protein 33B)
- ZNF821 (zinc finger protein 821)
- ZNF83 (zinc finger protein 83)
